Organism: Homo sapiens
Source: Enrichr library Table Mining of CRISPR Studies
Set type: hits from tables of published CRISPR screens

Genes (21):
- B4GALT2 (beta-1,4-galactosyltransferase 2)
- CEBPD (CCAAT enhancer binding protein delta)
- CITED4 (Cbp/p300 interacting transactivator with ED-rich tail 4)
- CYBA (cytochrome b-245 alpha chain)
- H2AC17 (H2A clustered histone 17)
- H2AC20 (H2A clustered histone 20)
- H2AC4 (H2A clustered histone 4)
- H2AC7 (H2A clustered histone 7)
- H2BC18 (H2B clustered histone 18)
- H3C13 (H3 clustered histone 13)
- H4C11 (H4 clustered histone 11)
- HNRNPAB (heterogeneous nuclear ribonucleoprotein A/B)
- HPCAL1 (hippocalcin like 1)
- IER5L (immediate early response 5 like)
- MIF (macrophage migration inhibitory factor)
- NDUFAF8 (NADH:ubiquinone oxidoreductase complex assembly factor 8)
- NICOL1 (NELL2 interacting cell ontogeny regulator 1)
- PTP4A2 (protein tyrosine phosphatase 4A2)
- SLBP (stem-loop histone mRNA binding protein)
- TMEM160 (transmembrane protein 160)
- TPGS1 (tubulin polyglutamylase complex subunit 1)

Set: Samples zero significantly downregulated compared, PMC6131778 (Table2)
Study: PMC6131778
